Organism: Homo sapiens
Source: Enrichr library LINCS L1000 Chem Pert
Set type: genes differentially expressed after treatment with a drug or compound
Resource: https://clue.io/

Up-regulated or higher (26):
CACTIN, CMKLR1, ARMH3, GRIN1, PCBD1, DNAH17, PRB1, CCDC22, ELAVL1, H2BC8, PTPN6, FBP2, CHD7, NOSIP, BDH2, KLK8, ERAP1, GAPDH, DICER1, SMC1A, ABHD4, TATDN2, DKK3, TNFRSF4, BNC2,
SYNGR3

Down-regulated or lower (83):
- MAPK9 (mitogen-activated protein kinase 9)
- ZNF79 (zinc finger protein 79)
- LAMB4 (laminin subunit beta 4)
- CHUK (component of inhibitor of nuclear factor kappa B kinase complex)
- PAK4 (p21 (RAC1) activated kinase 4)
- CENPA (centromere protein A)
- EFCAB14 (EF-hand calcium binding domain 14)
- AKT1 (AKT serine/threonine kinase 1)
- SPP1 (secreted phosphoprotein 1)
- BAD (BCL2 associated agonist of cell death)
- ZNHIT3 (zinc finger HIT-type containing 3)
- APOA1 (apolipoprotein A1)
- CDK2 (cyclin dependent kinase 2)
- ELAVL4 (ELAV like RNA binding protein 4)
- RPL39L (ribosomal protein L39 like)
- ZNHIT6 (zinc finger HIT-type containing 6)
- KAZN (kazrin, periplakin interacting protein)
- GHR (growth hormone receptor)
- MYL9 (myosin light chain 9)
- ABCC6 (ATP binding cassette subfamily C member 6)
- CCNC (cyclin C)
- DTX2 (deltex E3 ubiquitin ligase 2)
- FAM53B (family with sequence similarity 53 member B)
- CDKN2D (cyclin dependent kinase inhibitor 2D)
- ATRX (ATRX chromatin remodeler)
- CFP (complement factor properdin)
- CD55 (CD55 molecule (Cromer blood group))
- FTSJ1 (FtsJ RNA 2'-O-methyltransferase 1)
- RPA1 (replication protein A1)
- ZYX (zyxin)
- DNAJC9 (DnaJ heat shock protein family (Hsp40) member C9)
- CA12 (carbonic anhydrase 12)
- CLTA (clathrin light chain A)
- ACTL8 (actin like 8)
- ZSCAN12 (zinc finger and SCAN domain containing 12)
- CHRNA4 (cholinergic receptor nicotinic alpha 4 subunit)
- RADX (RPA1 related single stranded DNA binding protein, X-linked)
- CAPRIN2 (caprin family member 2)
- CIZ1 (CDKN1A interacting zinc finger protein 1)
- OXCT1 (3-oxoacid CoA-transferase 1)
- DHRS7 (dehydrogenase/reductase 7)
- CR2 (complement C3d receptor 2)
- CD52 (CD52 molecule)
- CXCL9 (C-X-C motif chemokine ligand 9)
- TGFBR2 (transforming growth factor beta receptor 2)
- C6orf47 (chromosome 6 open reading frame 47)
- TIMM17B (translocase of inner mitochondrial membrane 17B)
- SLC26A1 (solute carrier family 26 member 1)
- CDC20 (cell division cycle 20)
- CDC14B (cell division cycle 14B)
- BTN3A1 (butyrophilin subfamily 3 member A1)
- CCL8 (C-C motif chemokine ligand 8)
- OPRM1 (opioid receptor mu 1)
- ATP6V0C (ATPase H+ transporting V0 subunit c)
- LSR (lipolysis stimulated lipoprotein receptor)
- STAT5B (signal transducer and activator of transcription 5B)
- COCH (cochlin)
- C14orf93 (chromosome 14 open reading frame 93)
- ZNF783 (zinc finger protein 783)
- CAP2 (cyclase associated actin cytoskeleton regulatory protein 2)
- GMNN (geminin DNA replication inhibitor)
- DAXX (death domain associated protein)
- DSG2 (desmoglein 2)
- PIGB (phosphatidylinositol glycan anchor biosynthesis class B)
- CDKL3 (cyclin dependent kinase like 3)
- CD7 (CD7 molecule)
- ALDH6A1 (aldehyde dehydrogenase 6 family member A1)
- TACC2 (transforming acidic coiled-coil containing protein 2)
- ZNF862 (zinc finger protein 862)
- CD84 (CD84 molecule)
- BATF (basic leucine zipper ATF-like transcription factor)
- GNAS (GNAS complex locus)
- CCL18 (C-C motif chemokine ligand 18)
- BHLHE40 (basic helix-loop-helix family member e40)
- RAB27A (RAB27A, member RAS oncogene family)
- NET1 (neuroepithelial cell transforming 1)
- CD40 (CD40 molecule)
- ARHGAP28 (Rho GTPase activating protein 28)
- CDKL5 (cyclin dependent kinase like 5)
- PSMG1 (proteasome assembly chaperone 1)
- TEFM (transcription elongation factor, mitochondrial)
- WIPI1 (WD repeat domain, phosphoinositide interacting 1)
- RREB1 (ras responsive element binding protein 1)

Gene set: CPC013 ASC 24H-BRD-K09854848-10.0
